Gene list: CRCGN017_MCF10A.TP53.M_24H:K03
Species: Homo sapiens
Database: Harmonizome dataset Carcinogenome Chemical Perturbation Carcinogenicity Signatures
Description: edaravone 11.14 um perturbation at 24 h in MCF10A.TP53.M (Carcinogenome)
Set type: small molecule perturbation
Association: gene-small molecule perturbation associations by differential expression of gene following small molecule perturbation
Measurement: gene expression by L1000 assay

Increased expression (1000):
ST3GAL5 BMP4 E2F2 TBX2 CLCNKB ASIC4 SLC5A2 CDK3 RGL4 MEST LOC102724652 PRSS50 DUSP21 ACAA1 POU6F2 CCDC33 PDE6A BFSP2 KCNH1 TMEM223 SOX14 DLK2 TP73 DGKQ PLA2G2F
HOXB8 IL12RB1 FOXB1 ADRA1B B3GNT4 TEF SLC12A1 SLC34A1 CUBN KCNE1 LRTM1 EXTL1 DOK3 TRIM11 TP53I3 POU3F3 GPR173 SLC22A8 GPR12 JPH2 STAP1 SEMA6B SOX21 DOT1L USP2
OR1D4 DUSP11 ASIC3 RCVRN H4C7 TREH BMP3 COL19A1 FOXI1 TENT4A OMP GABRA3 FAAP20 GIPR ST8SIA2 SLC9A3 SEC14L4 P2RX2 TBCEL TSSK1B EYA3 KMT2D SPDEF PLEKHH3 PPIL6
CLDN9 RXFP3 OR10H2 XCR1 PITPNM3 PPP1R14D FSHR FOXD2 SLC4A3 TRIM46 QPCTL SSTR4 FOXL1 OR2J2 TULP1 GP6 NOX3 PBOV1 OPN1MW3 MLLT1 IFNA1 H2BC15 VN1R1 FGF16 GRIK3
SNED1 PPP1R37 NTN1 DYRK1B CLCNKA MC3R ZNF471 SLC6A16 GNG13 BTC MTMR10 MAGEC3 RGS11 GFRA4 NEUROG2 ASIC2 ZNF208 NRDE2 INSRR LBX1 LRRC3 NR5A1 GCM2 PDE7B OR2J3
TRIM2 OR10J1 NPVF AKAP6 PREX2 EFNA2 MAGIX MGAM2 NRXN3 KCNH6 HTR1D CSDC2 VAX2 ZBTB7C ANGPT4 RFX1 ETV2 KCNA1 KRT12 IL36A P2RY4 KCNJ1 FGF22 OVOL3 CLCA4
FOXE3 ZBTB3 RHBDL1 SLC13A2 OSBPL7 XPNPEP2 EHD3 GRIN2D SCIN CNNM1 SCNN1B ACVRL1 CHRM5 LINC02854 GEMIN8 CD101 GJA9 LGALS13 CDKL5 CACNA1E BMP8A GJA5 CACNA1H PTH1R BMP15
GLRA1 VIPR2 PDZD7 MC1R CDX4 PLEKHA6 GALR1 TCL1A GRB7 TEX28 CHRNA4 KCNQ3 DRD3 UMOD SLC22A6 SPI1 ZNF550 SHH ADGRB1 SAMD4B SLC26A1 WNT1 PRRG3 CRYGA RAB40C
ADRA1A GUCA1B PITX3 CDKL1 ZNF362 ZNF460 SERGEF IFNA8 PRKCE OR2S2 ZNF80 ZFP2 NOVA2 OR2F1 FOXD3 CDON TAS2R3 H1-1 OVOL1 PIK3R2 H2BC6 HTR1B GUCA2B LOC102725023 GRIK4
OR10C1 RSPH6A TAB1 ARMCX4 TACR3 RAB40A MMP15 FABP6 GPR18 ATP6V1B1 OR3A1 NPBWR2 FRMD1 ELOA2 ROS1 SLC4A5 EVPL GPR4 GPR75 TRPC7 KLF15 HTR4 CFAP43 FRY OR2F2
OPN1SW MTHFR ZNF81 GUCY2F HSD11B2 SYNPO SCN8A CHRM4 RGS18 MPIG6B PSORS1C1 BTG4 ZNF407 VPREB3 EGFL6 TRIM62 ZNG1A P2RX6 MCHR1 AKAP5 APOL3 AANAT CLDN11 OSBPL10 ADRB1
ERN1 LRRN2 IKZF3 ANGPTL8 ZIC4 SRGAP2 MYO15A ZNF682 CAPN11 UGT1A8 FFAR3 CASR GPR68 DPYSL4 PRDM12 NKX2-5 PURG TNMD ZP2 OCM2 CD19 TMPRSS2 ZNF675 GSC2 CHIA
NR2E3 HSF4 TEP1 MTNR1A OR7A10 ZNF37A DAO PPOX MLNR ZNF334 CHRNA6 ATOH1 LMO1 RAX FSCN2 SSX5 COL4A4 USP27X KLRG1 S1PR5 HCRTR1 CABP2 RASGRP3 PRICKLE3 PHEX
EPHA1 TBX10 NHERF2 CATSPERG PLA2G4A ADAMTS20 ZNF440 KRTAP2-3 APOL5 KATNIP SYT5 MRNIP KLK14 TULP2 ENDOU ZNF701 DNASE1 PGM5 PCDHB8 MS4A1 COL4A3 SSX1 IFNAR1 SP140 PACS1
DIPK2B PNRC1 PRRG2 ZNRF4 POMC SYNGR4 ZNF214 OR11A1 CCR3 IFNW1 KRT32 CD79B TRMT9B CRYBA4 KLK15 OR3A2 ZNF674 CRHR2 ZNF154 IL12B FOXC2 ZNF85 ST8SIA3 PPARGC1B CNGB1
ADGRF5 BFSP1 PLAAT2 RIC3 GNGT2 GHSR GPRIN2 PPARA ZNF442 OR1A2 ARPIN-AP3S2 CMA1 NHERF4 INCENP SLC7A4 MYO3A FOXN1 MSH4 PRAMEF12 SNCG NTN3 RTN2 BET1L MUC1 BCAM
SH2D3C PCDHGA1 GPR132 GNRH2 BPY2B TSSK2 KCNQ4 GNB3 CALCR PTTG2 NPFFR1 LOC124906280 PCDHGA9 ITGB7 GCGR UBE2J1 ZNF254 NPFF SLC25A10 KRTAP5-3 FUT6 LAMB4 AMELX TAS2R7 FRMPD4
RAPSN S100A5 OR2W1 HCN4 NPHP1 NXPH4 ALX4 NDOR1 EMC9 UGT2A1 CA7 CNTFR SNTG2 TIE1 ZNF480 WNT2B LINC02210-CRHR1 GPR50 FGF6 BRSK2 SMPDL3B ORC3 OTUD7B CLDN14 CEBPE
PAX7 SLC5A12 FN3K ADTRP H2AP SOX1 GPR37L1 IMPG1 ITGB1BP2 SPICE1 SEMG2 KCNC1 BPHL DNAH6 PNMA3 GPR32 HOXB3 SGCE GPER1 TPSG1 ZNF549 RAB43 PRDM9 FGF8 CCDC82
CCDC40 HTR3B SLC22A13 TEX12 VENTX ZNF493 BMP8B CNGA1 KRT36 AIM2 POU4F3 GNRH1 PAX3 USH2A IFNA5 CHRNG EVL OR2B6 RORC PCDHA2 SPMAP2 CCDC70 ANP32D ACTN3 DOC2B
MMP24 TRHR MBTD1 OR2C1 HTR6 FBXO24 PDE12 SLC6A13 CADM3 RHOBTB2 TSPAN2 TRIM3 ATXN3L DENND2A AVPR2 CHRND NCF1 KIF13A OBP2A SCNN1D HOXD12 CABP5 KCNE2 CIAO3 JPH3
RGS17 ZBTB7B RFPL1 ADAMTS8 DIPK1A PDE6C MAB21L4 SLC2A11 FAM13C NOPCHAP1 SLC2A4 NEUROD4 TRPM8 GJA3 FMO1 HLA-DRA BEND5 ADAM11 XRCC2 IFNA7 MS4A2 PRKCG ADAMTS12 CABP1 ZBP1
LRRTM4 KIR3DL1 CLDN17 GRM7 CLCN2 MARCHF1 SEMA3D KNL1 PYHIN1 AMHR2 EIF2AK3 GHRHR AGBL3 GNRHR TUB HIC1 GRIN2B KISS1 EMX1 OR7C1 SEC14L3 GNAT2 PCDHA6 PRLH PRH1-TAS2R14
TMEM156 TMEM74B ADAM18 ACOXL SPHK2 ADAMDEC1 POU3F4 FCRLB RASL10A GUCY2D SOX5 CPLX3 ADAMTSL4 GPR31 SCRT1 PCDHGA11 RAD21L1 TUBA3E HOXB1 ZNF814 DCC ZNF391 PGP UCP1 TTC21B
THPO ADGRG3 IMPG2 FBXW10B PAQR5 GPR25 POU1F1 EHMT1 TLL1 PODNL1 TEX13A KIAA0408 LOC102723996 KLHL3 SIGLEC8 HAPLN2 PRR36 CNGB3 DRD1 LATS1 MAP3K7CL KCNK13 INSL6 SCN2A KRT81
HESX1 SLC24A4 TAS2R13 NAV2 C5AR2 ADAM29 TREX2 NUAK1 CCL1 TNNI2 SLC5A5 PRODH2 NECTIN1 PAX4 LRIT1 NMUR1 WNT7B RNASE12 ETFA RHBG CSF2RB TMEM143 PLA2G7 SLC12A3 NRL
IFNA21 GLT8D2 PKP3 DPYS POM121L2 DBF4B LGI2 CES2 KRT83 TLX2 NEU3 RAVER2 VHL PCDHGC3 IL25 GTF2IRD2B TACR2 TFDP3 CDY1 DBNDD1 MEF2B AVPR1A LALBA DNAI2 FSHB
EPS8L2 CCR2 PSG11 CCKAR ETV3 UPK2 COL11A2 RNF17 SSTR2 ANKRD34C COL9A1 NTRK1 TCP10L OR1E1 SPRED2 SLC13A1 TMEM59L PKD2L2 DRP2 IL36R PSPN FGF3 VGLL1 KCNQ2 TRPC5
WNT3 BEAN1 CHST5 DTX3 TLX3 CD22 ABCD2 GABRB2 ZNF132 PHAF1 PDE6H PPP1R13B H3-4 LOC124900193 CACNB1 ZDHHC13 BMP10 SYN3 TNP2 ATP2B3 ST7L CRYBA1 ADAMTS13 PRTN3 SLIT3
PCDHA4 SPO11 RARG DGCR2 AMH HECW1 SEMG1 RASGRF1 AMELY MTNR1B SEZ6L FAM135A CNTNAP3B NVL DNAJC22 SPATA6L MTMR7 MAFK NYX CAMK1D OR1G1 ZNF257 GNAT1 SLC18A3 PPA1
P2RX7 SWAP70 GABRR1 RPS6KA6 ZNF771 ARHGEF9 GPR15 HHLA2 GRM2 SORCS3 ZNF749 GDF9 SMIM5 HCRT DRC4 CYP4F12 B3GALT1 NPY4R2 SLC13A4 PACC1 CBX2 MICAL3 TAS2R1 H2BC17 NOX4
CBL PAPOLB NRIP2 EPX CASKIN2 SUPV3L1 KCNJ9 AIFM2 LHX3 TEC SOX10 GABRQ SLC26A4 BICRA ZNF778 ZXDB PLCH1 IFNA2 DLGAP1 IL13RA1 GALR2 MAP2K7 DUSP9 NPAP1 AGRP
FOLR3 VGLL3 PRR14L CCR6 VAC14 ATP8B3 MPHOSPH10 SPTLC3 THRB AQP2 SSTR5 ALPP PCK2 GNGT1 PLCL1 DNAAF8 WNT6 ZNF235 CAPN1 CNTN2 ZNF350 MYF5 PLXNB3 CRYGC KL
CLDN7 BRF1 GP9 KCNJ3 IL37 UBE2Q1 NGB TDO2 MOCS1 KREMEN2 MELTF PKD1 BARX1 ABCA4 PKLR CELSR1 ADRA1D PSG7 RAI2 ZNF343 AMOT ORM2 POU2AF1 CD80 NDUFAF5
FAAP24 ONECUT1 IGSF3 LDOC1 GFM1 LRP5 JRK ITGA10 ARHGAP44 LOC107987479 FGF23 HES2 H6PD GTPBP10 MYBPH ACSM2A OR1A1 BHMT GATA2 ERV3-1-ZNF117 RSPH14 ZNF248 CEP41 OR3A3 CDK5R2
PRKN ZNF93 CCDC87 CHRNB3 ATG10 ORM1 GPR135 RAB3D TFCP2L1 ECEL1 ADGB TDRKH FAM90A1 GPRIN1 DLX4 KRTAP9-9 IFT54 HTR5A SAGE1 RBMY1J SLC7A9 MC5R CFAP68 GDPD3 SSTR3
MCCC1 EDN3 AP1M2 ALDOB PEG10 NPHS1 PTPRJ RAPGEF3 C8G DAGLA JHY PDHA2 EPHB1 GALR3 GLRA3 COBLL1 SLC25A30 KCNJ13 MAP3K11 SPTB PRDM16 SLC13A3 RLBP1 PLA2G2D LMTK2
UCP3 FPGT-TNNI3K CNOT3 GUCA2A DNAJC28 CYSLTR1 KRT20 TRPC6 PHKG1 ABL2 NEU2 PRAMEF13 OR2H1 PCDH11X PLA2R1 SUSD5 SH3TC2 GRIA4 PLSCR2 ZBTB44 TEX13B AICDA TLL2 ZXDA NEUROG3
RORB DLGAP2 PPIAL4H CLASP1 CAPN5 LNPEP TLE6 SCN2B NPHS2 ARHGEF38 MEP1B ZFR2 CYP2F1 DRD5 ACAN KIF26B AQP7 BSN AKT2 TBX4 CD40 DSCAM KRTAP1-3 NOTCH4 DNAH2
ABCD1 ADCY10 CCDC144A HPSE2 ZNF219 SARDH P2RY10 GPR6 ADM2 NSUN7 HLA-DRB1 SCAMP5 CHIT1 GBX2 KCNK5 PPP1R16B CYLC1 PNOC MROH9 FSTL4 KDR KIF24 STON1 GSDMB TAS2R9

Decreased expression (59):
- PRPF4 (pre-mRNA splicing tri-snRNP complex factor PRPF4)
- COG2 (component of oligomeric golgi complex 2)
- HACD3 (3-hydroxyacyl-CoA dehydratase 3)
- ADH5 (alcohol dehydrogenase 5 (class III), chi polypeptide)
- LYPLA1 (lysophospholipase 1)
- SNCA (synuclein alpha)
- THAP11 (THAP domain containing 11)
- PCCB (propionyl-CoA carboxylase subunit beta)
- CD44 (CD44 molecule (IN blood group))
- GADD45B (growth arrest and DNA damage inducible beta)
- MAPKAPK3 (MAPK activated protein kinase 3)
- STEAP1 (STEAP family member 1)
- IGFBP7 (insulin like growth factor binding protein 7)
- CEP85 (centrosomal protein 85)
- DBNDD2 (dysbindin domain containing 2)
- USP6 (ubiquitin specific peptidase 6)
- EZH2 (enhancer of zeste 2 polycomb repressive complex 2 subunit)
- RFK (riboflavin kinase)
- ATP6V1G1 (ATPase H+ transporting V1 subunit G1)
- SNAPC1 (small nuclear RNA activating complex polypeptide 1)
- HSDL2 (hydroxysteroid dehydrogenase like 2)
- PPP2R3C (protein phosphatase 2 regulatory subunit B''gamma)
- TRPC4AP (transient receptor potential cation channel subfamily C member 4 associated protein)
- TXLNA (taxilin alpha)
- PSMB7 (proteasome 20S subunit beta 7)
- GPN3 (GPN-loop GTPase 3)
- LCMT2 (leucine carboxyl methyltransferase 2)
- UQCC1 (ubiquinol-cytochrome c reductase complex assembly factor 1)
- TBCCD1 (TBCC domain containing 1)
- NRIP3 (nuclear receptor interacting protein 3)
- ADO (2-aminoethanethiol dioxygenase)
- SERPINE2 (serpin family E member 2)
- TTC4 (tetratricopeptide repeat domain 4)
- NUP54 (nucleoporin 54)
- TIPIN (TIMELESS interacting protein)
- GOLT1B (golgi transport 1B)
- INTS12 (integrator complex subunit 12)
- STXBP1 (syntaxin binding protein 1)
- RBP1 (retinol binding protein 1)
- RAP1GDS1 (Rap1 GTPase-GDP dissociation stimulator 1)
- VTA1 (vesicle trafficking 1)
- GFPT1 (glutamine--fructose-6-phosphate transaminase 1)
- RPN1 (ribophorin I)
- MRPL15 (mitochondrial ribosomal protein L15)
- UQCR10 (ubiquinol-cytochrome c reductase, complex III subunit X)
- COMMD10 (COMM domain containing 10)
- PPP6C (protein phosphatase 6 catalytic subunit)
- HDAC2 (histone deacetylase 2)
- PAQR3 (progestin and adipoQ receptor family member 3)
- DBR1 (debranching RNA lariats 1)
- POLE3 (DNA polymerase epsilon 3, accessory subunit)
- GUF1 (GTP binding elongation factor GUF1)
- TEX30 (testis expressed 30)
- TMED2 (transmembrane p24 trafficking protein 2)
- TDP1 (tyrosyl-DNA phosphodiesterase 1)
- SRRD (SRR1 domain containing)
- PNKP (polynucleotide kinase 3'-phosphatase)
- SIGMAR1 (sigma receptor chaperone 1)
- COLGALT1 (collagen beta(1-O)galactosyltransferase 1)
